# RAGE_knockout_267_GDS3755

Organism: Homo sapiens
Source: Enrichr library Kinase Perturbations from GEO
Set type: genes differentially expressed after knockdown, knockout, mutation or overexpression of the named gene
Resource: http://www.ncbi.nlm.nih.gov/geo/

Up-regulated or higher (300):
PSMD2, TOP3B, OSR2, A4GALT, SPTLC1, STRN4, RIC3, EML5, NUDT14, IMP4, CENPH, GPRC5D, FDFT1, BICRA, HSD17B11, USP8, VAMP1, SIM2, LAMA3, SPMIP3, HMG20A, IRX1, DMRTC2, MCC, C20orf96,
ATXN7L1, APOL2, IL20RB, RBM44, CBLN3, CTXN2, RWDD1, KCNK10, MAP2K2, MYO18A, SMCO2, ZDHHC12, ZNF524, FCGR1A, ARFIP2, CCDC160, FUT9, SLC35D3, PDSS2, POLR3B, MDH1B, DPYSL5, ZMYM3, SCML4, RIMS3,
GOLGB1, P2RX2, TRMU, DISP1, RTEL1, EEPD1, CRX, LTAP1, COPS7B, IDNK, LHX1, POLR2A, EPOP, KLHDC10, STX17, PAX8, SAT2, CPSF4, GPR61, FLYWCH1, TTK, MYT1, GPI, ZNF646, PCSK4,
RNASE1, CYP24A1, DYDC1, RIMS2, ANKRD22, A2M, HOXB9, PKP1, PSMC4, RITA1, SLC7A13, ECD, SYF2, SUGP1, PTGES, ADK, KHNYN, EQTN, MIF, COPS5, RAB4A, SNF8, MAPK4, PICK1, BEST1,
GCHFR, KCNQ2, CREBRF, SOX4, SYNDIG1L, AJM1, RNF31, RETREG2, SIDT2, AP3M2, ATG7, HECTD1, SLC25A30, TBC1D9B, PCDH10, SLC15A5, SPAG16, ACVR2B, LIN9, LSS, GUCY1A2, SALL1, MEP1A, TRABD, RGS17,
GOLGA2, UBALD2, WIPF3, NFRKB, KCNT1, SSTR2, NAPA, AAK1, COPS3, IPO5, DAB1, RAB11FIP4, AAGAB, ZFP30, GTF3C2, RNF10, MARCHF11, WASHC1, TRAPPC12, ACSM1, TYMS, MATCAP1, SYCP1, RPGRIP1, CD2AP,
ATP1A3, SCN2B, RXRB, RNPEPL1, SORBS3, PCDHAC1, EPS15L1, AGR2, LRRC19, YJU2, HMX2, PRMT3, LRP10, SAPCD1, VSIG1, STARD10, SERPINB5, NECAP2, CNPPD1, NUDT18, C9orf43, ANKRD37, FKBP15, DSN1, ITGA2,
EMC3, MICU1, FOXF2, AMER3, DPF2, PTBP2, GNAO1, LRRC15, GPR62, COG4, BAZ2A, EIF3B, TWNK, MNMIP1, WARS1, ELOVL4, RASSF10, PRSS37, OSBPL9, EDIL3, MAST1, STXBP5L, CDK18, ONECUT2, TRPC4AP,
DENND4B, DENND11, GRIK3, ANKRD34B, NPVF, SBSN, DHX58, PARS2, MED1, MAGI1, DSCAM, TOMM22, ARFGAP2, EPHA7, DPYSL4, C10orf120, ARHGAP42, MARVELD3, CNKSR1, DNPEP, GFUS, NSD1, RP9, SEZ6L2, PAIP2B,
FEZF2, TRIM29, HELB, ALX3, PCMTD2, CCDC22, FMO5, EIF6, CFAP410, DYM, SLC18A1, ATP13A2, MAP2K7, ZFP91, BRINP1, CTSD, IL36R, TMCO4, ALDH2, FKBP8, COMMD9, QRFPR, MLC1, FGF6, CNTN5,
OR2AG2, SYT14, MBOAT7, TRAPPC14, WDR81, FNDC9, RNF180, SPIRE2, SFXN2, BAAT, UBXN6, LAMTOR1, GOSR1, RBM46, TPT1, DCAF6, RILPL2, SARS1, BCL7A, PIGQ, B4GALNT2, ASGR1, CCDC191, ELP6, PDE6A,
FANCF, RFXANK, C3orf80, WDR11, NCAPH2, IRAK1, CCDC172, TXNL4B, GPAT2, H6PD, NABP2, MASTL, FAM184A, PHF7, PIF1, C22orf23, DAP3, MORN1, CCDC171, MINDY1, KCNU1, GJB6, OR51E2, ANKRD66, RAB3A

Down-regulated or lower (300):
ABHD13 ABHD2 ADAM17 ADO AGPS AKTIP ALKBH1 ANAPC1 ANAPC10 ANKIB1 ANKRD61 ANKRD7 ARCN1 ARF4 ARFIP1 ARMC8 ARPP19 ASAP2 ATL3 ATRNL1 BAG5 BLOC1S4 BNIP2 BYSL C14orf119
C1GALT1 C1GALT1C1 C2orf42 C2orf72 C2orf80 C7orf57 CACUL1 CAGE1 CALCB CASD1 CCT6A CCT8 CDC26 CDC5L CDK12 CDK2 CDK2AP2 CDK4 CDYL CENPP CEP104 CEP128 CEP76 CFTR CHORDC1
CHST2 CLINT1 CLOCK CNEP1R1 CNIH1 CNPY4 COL23A1 CPNE9 CRISP1 CSE1L CSTA CUL1 CUL5 CYP2R1 DCAF7 DDX3Y DENND5A DHX33 DKK4 DNAJC3 DPAGT1 DTWD2 EIF2B3 EIF4E EIF4G2
ELL2 ENTPD7 ERAS EVI5 EXOC3 F10 FKBP14 FUNDC2 GABARAP GASK1B GATAD2B GFPT1 GGH GLS GLT8D1 GNE GNG12 GNPNAT1 GOLGA5 GOLT1B GPR180 GPRASP3 GTF2A2 HCFC2 HCRTR2
HECA HIF1A HNF4G HOOK3 HSPB9 IDS IGDCC4 IL12RB2 INPP4A INSYN2A ITGB1BP1 KCNJ2 KCNJ5 KDELR2 KLC4 KLK9 KPNA1 KRAS KRT13 KRTAP1-3 LAT2 LCLAT1 LMAN1 LOX LRCOL1
LRP2BP LYSMD2 LYST LYZL6 LZTFL1 MAGOHB MAP6D1 MED21 MED29 MED6 MKLN1 MON2 MORC1 MPHOSPH6 MSL3 MTPN MYDGF MYO3B N4BP2 NAA25 NHLRC2 NINJ1 NOL11 NPTX2 NT5C3A
NTMT2 NTN4 NUDCD1 NUP188 NUP42 NUP54 NUP88 OLA1 PCGF2 PDGFD PEBP4 PFDN4 PHF8 PIGM PIP5K1B PLAGL1 POGLUT2 POLH POLR1H PPM1D PPP3CB PPT1 PRDX4 PRKAA1 PRKX
PRODH2 PROZ PRPS1L1 PRSS56 PSENEN PSMA5 PSMB6 PTPN12 PTPN2 PTPN9 PTPRZ1 PUM3 RAB1A RAB3IL1 RAD51C RANBP1 RARS1 RBBP8 RBBP9 RER1 REV3L RNF141 RNF34 RPL7L1 RPN2
RPS4Y1 RUFY1 SAMD8 SARNP SATB2 SCCPDH SCX SDF4 SDR9C7 SEC22B SEC23A SEC24D SELENOI SEM1 SEPHS1 SERPINA7 SGCE SH3RF3 SIKE1 SKAP2 SKIC3 SKIC8 SKIL SLC22A25 SLC35B1
SLC39A6 SLC52A3 SLC7A6 SLC7A6OS SMAD2 SMARCA5 SMIM15 SNRNP27 SNRPB SNRPD3 SNX13 SP8 SPATA16 SPCS1 SPINK5 SPON1 SPTA1 SRFBP1 SRM SRP14 SRP19 SSR1 SSR3 ST7L STIM2
STRN3 SUMO2 SUPT3H SVBP TAF2 TAF7 TBCA TCEAL8 TENT4B TEX44 THG1L TKTL1 TM2D3 TMEM158 TMEM165 TMEM202 TMEM214 TMEM248 TMEM64 TMEM68 TNFSF14 TNFSF4 TOR1AIP1 TOR1AIP2 TRIP11
TRMT10C TXNDC11 UBA2 UBA6 UBE2D4 UEVLD UHMK1 UMPS USP45 UTP11 VPS4A VPS53 WNT3 YIPF4 ZBTB2 ZFAND5 ZFX ZFYVE9 ZHX1 ZNF175 ZNF334 ZNF597 ZNF605 ZNRF3 ZSCAN22

Study: GDS3755
